Screen Isoginkgetin Blocks Elongation GSE86857 10
Homo sapiens, Enrichr library RNAseq Automatic GEO Signatures Human

Study: GSE86857
Set type: genes differentially expressed between conditions of a GEO RNA-seq study

Up-regulated or higher (250):
ACSL4, ACTG1, ACTR3, AKR1C3, ANXA1, ANXA5, APP, ARF1, ARF4, ARL6IP1, ARPP19, ATP5F1B, ATP5F1E, ATP5MC2, ATP5MG, ATP5PB, ATP5PD, ATP6V0E1, B2M, BASP1, BRK1, BSG, BTBD3, BTF3, BZW1,
CALM2, CALM3, CAPZA1, CD59, CDC42, CFL1, CHCHD2, CKS2, CLIC1, CLIC4, CLTA, CMPK1, CNBP, COL4A1, COL4A2, COX5B, COX6A1, COX6B1, COX7A2, COX8A, COXFA4, CRK, CSDE1, CSRP1, CTNNA1,
CTNNB1, CYCS, DNAJA1, DPY19L1, DSTN, EEF1A1, EEF1G, EID1, EIF3E, EIF4H, ELOB, ENO1, EZR, FAT1, FAU, FBLN1, FBN1, FKBP9, FLNA, FOLR1, FSTL1, FTH1, FTL, GALNT1, GAPDH,
GDI2, GHITM, GLO1, GNG11, GNG12, GOLPH3, H2AZ1, H3-3A, H4C11, HDLBP, HINT1, HLA-B, HLA-C, HMGB1, HSPD1, IL6ST, ITGAV, ITGB1, KDELR2, KRT17, LAMP1, LDHB, LGALS1, LITAF, LMAN1,
LRRC58, LTAP1, MCAM, MIF, MMADHC, MORF4L2, MRPL51, MSN, MTPN, MYL6, NDUFA1, NDUFA2, NDUFB1, NDUFB6, NDUFS5, NME2, NPR3, NQO1, NUCKS1, OAZ1, OXCT1, P4HB, PEBP1, PERP, PFN1,
PLLP, PLOD2, PLS3, PPIA, PPIB, PPP1CB, PRDX1, PRDX2, PRDX5, PRDX6, PRKAR1A, PSAP, PSMB3, PTMA, PTP4A2, PXDN, RAB5IF, RAI14, RAN, RHOA, RIMBP3C, RPL11, RPL15, RPL24, RPL26,
RPL27, RPL29, RPL30, RPL31, RPL34, RPL35, RPL36, RPL36A, RPL37, RPL37A, RPL39, RPL41P2, RPL6, RPL7, RPL8, RPL9P8, RPLP0, RPS10, RPS12, RPS14, RPS15, RPS15A, RPS17, RPS19, RPS21,
RPS23, RPS24, RPS25, RPS26, RPS27, RPS27A, RPS3, RPS4X, RPS5, RPS6, RPS7, RPS9, S100A4, S100A6, SCARA3, SCARB2, SELENOF, SEMA3C, SERF2, SERINC1, SF3B1, SKP1, SLC25A5, SLC39A6, SNRPD2,
SPCS3, SRP14, SRP9, SRXN1, ST13, STMN1, STOM, STOML2, STRAP, SUB1, SUMO1, SURF4, SZRD1, TAF9, TCP1, TGFBI, TKT, TLN1, TMBIM6, TMED2, TMEM167A, TMOD3, TMSB10, TMSB4X, TOMM5,
TOMM7, TPI1, TPM1, TPM2, TPM4, TUBA1B, TUBB, TXN, TXNDC5, UBA52, UBB, UBC, UQCRB, UQCRC1, UQCRH, UQCRQ, VCP, VIM, VMA21, XRCC5, XRCC6, YBX1, YWHAE, YWHAQ, ZFP91

Down-regulated or lower (250):
ATXN3, CHD7, WDPCP, ARID3A, TSPAN14, AKAP13, RP11-864I4.1, CTC1, NKTR, RP11-488L18.4, GPRC5A, MT-ND4, PLXNA1, RPS11, CCDC9B, MT-ND2, ABCC2, MT-CO1, CCDC90B, KAT7, ACTL10, ZMYM2, ZNF397, TPT1, MPP3,
EP400, SNHG33, TFAP2A, MICA, RPL10, RBMX, AC010970.2, AFG3L1P, RPL5, AUP1, MTATP6P1, PRRG3, POLR2J3, ASPSCR1, KMT2D, RANBP1, TTC19, CAD, CFAP54, BRF1, C19orf48P, RPL23A, ZNF354B, NPC1, RPS13,
EIF4A2, MAP1LC3B, TRMT5, ZCCHC8, SSBP2, POM121C, ANGEL1, CSKMT, AC006509.7, RPL21, JAM3, TMEM184A, NOP53, MOV10, TMEM214, TBX3, SCAMP4, TICRR, HNRNPH3, PDCD11, USP4, ZNF335, HSPA8, PCNT, CPA4,
NEDD4, ZNF432, HERC2P3, SUZ12P1, PPRC1, MTRNR2L1, MTND4P12, PCSK6, SETD6, PTCH2, ADGRE2, TSC22D2, RPL27A, MIDN, PRSS12, TAF1, HLA-DQA1, NCALD, RIMKLB, KDM2B, STAG3L2, GRAMD4P3, ZNF347, DNAJB12, RACK1,
PHLPP2, ZNF638, USP8, DGCR8, RPL18A, TNPO2, RP11-47I22.4, CLK3, EZH2, MT-ND4L, PCCA, CDC5L, TEX2, RASEF, RPL13, TAS1R3, RPL32, RP11-423H2.1, POLR3A, COX7C, BRD4, MTND5P11, WDR73, DDX39B, MT-ND5,
RPLP2, RPSA, DKK1, SHF, RPL23, MTND1P23, RPL17, SHISA9, SULT1B1, SETD1A, CELSR2, LTO1, ZNF740, MCMDC2, PFAS, CARD9, EIF4A1, RPL22L1, B3GNT7, SPPL2B, VRK3, RPL13A, CCNL1, DNASE1, INO80,
FSD2, ZNF75A, NOP56, TSPAN8, TMC5, GAREM2, SULT1A1, SETD1B, NBPF19, SIAE, NAV3, TTI2, AP000347.2, ESRP2, SNHG32, KLLN, POM121, NSRP1, ZNF133, KCNAB2, BEST1, SLC35E3, LINC03040, MT-ND3, DUSP2,
PCNX3, PRDM15, TENT4A, COL27A1, DKC1, CUL9, MST1R, RPS8, C8orf58, SCAF4, ZBTB25, TMEM107, KDM6A, PHB2, HINT3, SACK1A, ASS1, ZFP36L2, ZIC5, VEGFA, FASTKD4, MT-ND1, MZF1, STK11, ZNF333,
SLC44A2, SLITRK5, RPL3, NSMF, RGS16, NAA25, NRDE2, ZNF507, ANK3, GNL3, MT-CO2, WDR74, CHST12, POLH, CSAD, TMEM42, MT-CYB, ZDHHC23, SRGAP1, DBP, TAF1D, RPS20, MT-ND6, RABGGTB, SRSF5,
CHERP, EML2, CACNA1A, ZNF688, ARRDC1, MT-ATP8, MRPS25, ADCY9, RPL4, NPEPL1, MTA1, C15orf40, USP49, RPS3A, RPL7A, SCYL3, ATXN2, ODF2L, CCDC169, LRRK1, NR2F2, FANCA, RPS2, ADARB1, MYPN
